Organism: Mus musculus
Source: Enrichr library Drug Perturbations from GEO
Set type: genes differentially expressed after treatment with a drug or compound
Resource: http://www.ncbi.nlm.nih.gov/geo/

Up-regulated or higher (257):
1200015M12Rik, A130040M12Rik, Acaa1b, Acaa2, Acad11, Acadm, Acat1, Actg1, Adh1, Adh4, Adk, Afm, Agmat, Agtr1a, Agxt, Ak2, Akr1c6, Alad, Aldh2, Aldh3a2, Aldh9a1, Ambp, Amdhd1, Angptl8, Apoa1,
Apoa5, Apoc1, Apoc3, Apoe, Apof, Apoh, Arrdc3, Aspg, Atp5pd, Azgp1, B2m, BC094435, Bdh1, Bhmt, Bhmt2, Bud31, C4b, Cat, Ccnl1, Ccnl2, Cebpa, Ces1e, Ces2a, Ces3b, Chchd10,
Cmbl, Cox6c, Cp, Cpn2, Crot, Cth, Cyp2d10, Cyp2d13, Cyp2e1, Cyp3a25, Cyp3a41b, Cyp4a10, Cyp4a14, Cyp4f15, Dbp, Ddt, Ddx17, Ddx5, Dio1, Dusp1, Dvl1, Ech1, Echdc2, Eci1, Eci2,
Eef1a1, Eef1b2, Elovl2, Ephx2, Erdr1x, Etfa, Etfb, Eva1a, Fabp1, Fabp2, Fah, Fau, Fga, Fgb, Fgg, Fmo3, Ftcd, Ftl1, Gc, Gcgr, Gclc, Gldc, Glul, Gm10269, Gm12191,
Gm12508, Gm16409, Gm5805, Gpx1, Grhpr, Gsta4, H2-T23, Hagh, Hal, Hamp, Hmgcs2, Hmgn2-ps1, Hnrnpa2b1, Hp, Hsd11b1, Hsd17b13, Hsd17b6, Hsd3b3, Hsd3b7, Id2, Igfbp2, Itih2, Itih3, Itih4, Klkb1,
Kng1, Krt18, Ldha, Lect2, LOC100044627, LOC100048884, LOC100503055, Lrg1, Lsm7, Luc7l2, Malat1, Gckr, Mgll, Mid1ip1, Mlxipl, Msrb1, Mug1, Mug3-ps, Naca, Nat8f1, Ndrg2, Ndufa2, Ndufb3, Neat1, Nit2,
Nlrp6, Nr0b2, Id3, Pabpn1, Pah, Park7, Pcyt2, Phb2, Pipox, Rbp4, Ppa1, Ppib, Proc, Prpf8, Pxmp2, Pygl, Pzp2, Raph1, Rarres2, Reep6, Rida, Rnaset2b, Zfp36, Rpl10, Rpl10a,
Rpl11, Rpl14, Rpl14-ps1, Rpl18a, Rpl21, Rpl23, Rpl23a, Rpl24, Rpl26, Rpl27a, Rpl28, Rpl32, Rpl34, Rpl35, Rpl35a, Rpl36, Rpl36al, Rpl36a, Rpl37a, Rpl37rt, Rpl38, Rpl39, Rpl6, Rpl7, Rpl7a, Rplp1,
Rplp2, Rps10, Rps11, Rps15, Rps15a, Rps18, Rps19, Rps2, Rps21, Rps23, Rps24, Rps25, Rps26, Rps28, Rps29, Rps3a1, Rps4x, Rps6-ps4, Rps7, Rps9, Saa1, Saa2, Sat1, Sds, Sco2,
Sec14l2, Selenop, Sephs2, Septin9, Serpina3k, Serpinb1a, Serpind1, Serping1, Slc27a2, Slc38a3, Snord47, Snrpd2, Sod1, Srebf1, Srrm2, Srsf5, Stmp1, Tmbim6, Tmem150a, Tmsb4x, Ttc36, Ttr, Tuba4a, Tubb2a, Ubc,
Ugt2a3, Ugt2b36, Uqcrc2, Uqcrh, Vtn, Xist

Down-regulated or lower (342):
Aass, Abca8a, Acly, Acsl5, Acsm1, Acss2, Adipor2, Agmo, Agt, Ahcy, Ahsg, AI195470, Akr1a1, Akr1c12, Akr1c14, Akr1d1, Alb, Aldh1a1, Aldh1a7, Aldh1l1, Aldh4a1, Aldh6a1, Aldob, Amfr, Amy1,
Angptl3, Angptl4, Apcs, Apob, Apon, Aqp8, Arg1, Arhgdia, Arl5a, Arl6ip1, Asl, Tat, Atp5f1a, Atp5f1d, Atp5mc1, Atp5mc3, Atp5me, Atp5mk, Atp5pb, Atp6v0c, AW112010, AY036118, BC052688, Bkgd, Bnip3,
Bsg, C1qbp, C2, C3, C6, C9, Cald1, Calr, Cpb2, Ccl9, Cct6a, Cd81, Cdc50a, Cdo1, Cebpb, Cept1, Ces1d, Ces1f, Ces2c, Cfh, Cfhr2, Cfi, Chchd2, Cideb, Cnih1,
Cox5a, Cox5b, Cox6b1, Coxfa4, Cps1, Creg1, Creld2, Csad, Ctsd, Cyb5b, Cyb5r3, Cyc1, Cyp17a1, Cyp2a12, Cyp2b9, Cyp2c29, Cyp2c39, Cyp2c50, Cyp2c54, Cyp2c68, Cyp2c70, Cyp2f2, Cyp2j5, Cyp3a13, Cyp51,
Cyp7a1, Cyp8b1, Dbi, Dct, Degs1l, Derl2, Dgat2, Dhcr24, Dhcr7, Crp, Dmgdh, Dnaja1, Dnajb9, Dnajc3, Dynlt3, E430024C06RIK, Ebp, Echdc1, Ehhadh, Ei24, Eif5a, Ephx1, Erg28, Errfi1, Ethe1,
F12, F13b, Fam25a, Fasn, Fbp1, Fdft1, Fdps, Fdx1, Fetub, Fgl1, Fth1, Fxyd1, G6pc1, Gabarap, Gabarapl1, Gapdh, Gchfr, Gjb1, Gjb2, Glrx5, Glud1, Cycs, Gm12481, Gm13363, Gm13430,
Gm16374, Gnmt, Got1, Gpam, Gpi1, Gpld1, Gpx4, Gsta2, Gstm2, Gstt3, Gulo, H2-Q10, H6pd, Hao1, Hao2, Hax1, Hba-a1, Hbb-b1, Hebp1, Herpud1, Hibadh, Higd1c, Hint1, Hmgcs1, Hsd17b12,
Hsp90aa1, Hsp90ab1, Hsp90b1, Hspa1b, Hspa5, Hspa8, Hspd1, Dap, Idh1, Idi1, Igfbp1, Ildr2, Inhca, Inmt, Insig1, Itm2b, Khk, Lactb2, Lamp1, Lamp2, Laptm4a, Lgals9, LOC100503721, LOC630855, Lpin1,
Lpin2, Magt1, Man1a, Manf, Maob, Mat1a, Mcfd2, Mknk2, Mlf2, Morf4l2, Mrpl23, Msmo1, Msra, Mt1, Mt2, Mup2, Mup3, Ndfip1, Ndufa1, Ndufa13, Ndufa5, Ndufa8, Ndufb8, Ndufb9, Ndufs6,
Ndufs8, Nherf1, Nipsnap1, Nme2, Nnmt, Noct, Hrg, Nsdhl, Oat, Orm1, Osbpl1a, Otc, P4hb, Paics, Pank3, Pck1, Pdia3, Pdia4, Pdia5, Pebp1, Pemt, Pgk1, Pgrmc1, Phyh, Pigr,
Pm20d1, Pmvk, Pnp, Pnp2, Pnpo, Ppp2r5a, Prdx1, Prdx3, Psma4, Psmb4, Psmb5, Psmb7, Ptges3, Ptp4a1, Qdpr, Rdh11, Retreg1, Rgn, Rnf125, Rnf128, Rpl13a, Rpl17-ps10, Rpl3, Rpl4, Rpl9,
Rplp0, Rps14, Rps5, Sar1b, Sardh, Sc5d, Cd36, Scd1, Scpep1, Sdc1, Sdc2, Sdc4, Sdhb, Serpina10, Serpina1a, Serpina3m, Serpina6, Serpinc1, Serpinf1, Slc10a1, Slc16a7, Slc22a1, Slc22a26, Slc22a27, Slc25a1,
Slc25a39, Slc25a47, Slc27a5, Slc37a4, Slc47a1, Slco1b2, Snord104, Sord, Sqle, St3gal4, Stard10, Sult1a1, Sult1d1, Sult2a2, Me1, Tecr, Tfpi2, Tfr2, Tgm2, Thrsp, Timm23, Tlcd2, Tm7sf2, Tmed2, Tmem106b,
Tmem14c, Tmem205, Trp53inp1, Tsc22d3, Tst, Ubb-ps, Uba52, Ugdh, Ugt2b1, Ugt2b5, Ugt3a2, Uox, Upb1, Uqcrb, Uqcrq, Uroc1, Vdac1

Gene list: coenzyme Q10 5281915 mouse GSE15129 sample 3462
Study: GSE15129
